Organism: Homo sapiens
Source: Harmonizome dataset Tahoe Therapeutics Tahoe 100M Perturbation Atlas
Set type: drug perturbation
Association: gene-drug perturbation associations by differential expression of gene following drug perturbation
Measurement: gene expression by RNA-seq

Increased expression (100):
- MEST (mesoderm specific transcript)
- PEG10 (paternally expressed 10)
- HSP90AB1 (heat shock protein 90 alpha family class B member 1)
- PDE4D (phosphodiesterase 4D)
- PRKG1 (protein kinase cGMP-dependent 1)
- CANX (calnexin)
- HNRNPA2B1 (heterogeneous nuclear ribonucleoprotein A2/B1)
- NPM1 (nucleophosmin 1)
- VIM (vimentin)
- HSP90B1 (heat shock protein 90 beta family member 1)
- NFIB (nuclear factor I B)
- HNRNPA1 (heterogeneous nuclear ribonucleoprotein A1)
- PABPC1 (poly(A) binding protein cytoplasmic 1)
- QKI (QKI, KH domain containing RNA binding)
- GSE1 (Gse1 coiled-coil protein)
- COL1A2 (collagen type I alpha 2 chain)
- FGFR1 (fibroblast growth factor receptor 1)
- SCD (stearoyl-CoA desaturase)
- LDHA (lactate dehydrogenase A)
- SOX4 (SRY-box transcription factor 4)
- MEOX2 (mesenchyme homeobox 2)
- ENO1 (enolase 1)
- TSHZ2 (teashirt zinc finger homeobox 2)
- MATR3 (matrin 3)
- MED13L (mediator complex subunit 13L)
- EEF2 (eukaryotic translation elongation factor 2)
- OGA (O-GlcNAcase)
- KAZN (kazrin, periplakin interacting protein)
- ZNF292 (zinc finger protein 292)
- ZFAND3 (zinc finger AN1-type containing 3)
- XPO1 (exportin 1)
- PDIA6 (protein disulfide isomerase family A member 6)
- EIF3A (eukaryotic translation initiation factor 3 subunit A)
- TOP2B (DNA topoisomerase II beta)
- HNRNPU (heterogeneous nuclear ribonucleoprotein U)
- IMMP2L (inner mitochondrial membrane peptidase subunit 2)
- CTNNA1 (catenin alpha 1)
- BCOR (BCL6 corepressor)
- PCM1 (pericentriolar material 1)
- ITGAV (integrin subunit alpha V)
- APP (amyloid beta precursor protein)
- CALR (calreticulin)
- TEAD1 (TEA domain transcription factor 1)
- YBX1 (Y-box binding protein 1)
- TPK1 (thiamin pyrophosphokinase 1)
- SEPTIN11 (septin 11)
- ZBTB20 (zinc finger and BTB domain containing 20)
- MGP (matrix Gla protein)
- FGFR2 (fibroblast growth factor receptor 2)
- EEF1G (eukaryotic translation elongation factor 1 gamma)
- GOLGA4 (golgin A4)
- CSDE1 (cold shock domain containing E1)
- ARHGAP21 (Rho GTPase activating protein 21)
- TMSB4X (thymosin beta 4 X-linked)
- HOXC10 (homeobox C10)
- ARHGAP5 (Rho GTPase activating protein 5)
- SFTPA2 (surfactant protein A2)
- VEGFA (vascular endothelial growth factor A)
- MACF1 (microtubule actin crosslinking factor 1)
- BTBD3 (BTB domain containing 3)
- ACSL3 (acyl-CoA synthetase long chain family member 3)
- SET (SET nuclear proto-oncogene)
- DDIT4 (DNA damage inducible transcript 4)
- PGK1 (phosphoglycerate kinase 1)
- CKAP5 (cytoskeleton associated protein 5)
- FER (FER tyrosine kinase)
- NBEA (neurobeachin)
- NIPBL (NIPBL cohesin loading factor)
- PCBP2 (poly(rC) binding protein 2)
- YWHAE (tyrosine 3-monooxygenase/tryptophan 5-monooxygenase activation protein epsilon)
- KMT2C (lysine methyltransferase 2C)
- FUT8 (fucosyltransferase 8)
- TNIP1 (TNFAIP3 interacting protein 1)
- EYA1 (EYA transcriptional coactivator and phosphatase 1)
- ARID1B (AT-rich interaction domain 1B)
- PDIA3 (protein disulfide isomerase family A member 3)
- PHIP (PHIP subunit of CUL4-Ring ligase complex)
- RAD21 (RAD21 cohesin complex component)
- PNISR (PNN interacting serine and arginine rich protein)
- SMARCC1 (SWI/SNF related BAF chromatin remodeling complex subunit C1)
- PDIA4 (protein disulfide isomerase family A member 4)
- TOP2A (DNA topoisomerase II alpha)
- PRELID2 (PRELI domain containing 2)
- PDGFC (platelet derived growth factor C)
- APBB2 (amyloid beta precursor protein binding family B member 2)
- DNAJC5 (DnaJ heat shock protein family (Hsp40) member C5)
- CNN3 (calponin 3)
- HSPA5 (heat shock protein family A (Hsp70) member 5)
- TAC4 (tachykinin precursor 4)
- SRPK2 (SRSF protein kinase 2)
- EIF4G2 (eukaryotic translation initiation factor 4 gamma 2)
- BCAS3 (BCAS3 microtubule associated cell migration factor)
- RPS18 (ribosomal protein S18)
- AHNAK (AHNAK nucleoprotein)
- NRDC (nardilysin convertase)
- FBXL7 (F-box and leucine rich repeat protein 7)
- UTRN (utrophin)
- ANKRD17 (ankyrin repeat domain 17)
- NFIA (nuclear factor I A)
- TM9SF3 (transmembrane 9 superfamily member 3)

Decreased expression (100):
- GAPDH (glyceraldehyde-3-phosphate dehydrogenase)
- ACTG1 (actin gamma 1)
- RPL35A (ribosomal protein L35a)
- RPL37A (ribosomal protein L37a)
- RPL34 (ribosomal protein L34)
- RPL38 (ribosomal protein L38)
- S100A6 (S100 calcium binding protein A6)
- AKAP12 (A-kinase anchoring protein 12)
- NAV1 (neuron navigator 1)
- CDH13 (cadherin 13)
- CD44 (CD44 molecule (IN blood group))
- SERPINE2 (serpin family E member 2)
- EFNA5 (ephrin A5)
- MT2A (metallothionein 2A)
- HLA-B (major histocompatibility complex, class I, B)
- PPFIA1 (PPFI scaffold protein A1)
- ZSWIM6 (zinc finger SWIM-type containing 6)
- SMURF2 (SMAD specific E3 ubiquitin protein ligase 2)
- TRIO (trio Rho guanine nucleotide exchange factor)
- RPS23 (ribosomal protein S23)
- INTS6 (integrator complex subunit 6)
- LARP4B (La ribonucleoprotein 4B)
- TNRC6B (trinucleotide repeat containing adaptor 6B)
- PTPRM (protein tyrosine phosphatase receptor type M)
- GNAS (GNAS complex locus)
- FTL (ferritin light chain)
- RPS24 (ribosomal protein S24)
- TPT1 (tumor protein, translationally-controlled 1)
- DOCK5 (dedicator of cytokinesis 5)
- HMGA1 (high mobility group AT-hook 1)
- CCND1 (cyclin D1)
- SHLD2 (shieldin complex subunit 2)
- MAX (MYC associated transcriptional regulator X)
- RPS25 (ribosomal protein S25)
- RPS29 (ribosomal protein S29)
- FHIT (fragile histidine triad diadenosine triphosphatase)
- KYNU (kynureninase)
- DTNA (dystrobrevin alpha)
- RPS27 (ribosomal protein S27)
- ENO2 (enolase 2)
- MOSMO (modulator of smoothened)
- RAD50 (RAD50 double strand break repair protein)
- FAM193B (family with sequence similarity 193 member B)
- PTPRG (protein tyrosine phosphatase receptor type G)
- EGR1 (early growth response 1)
- FMN1 (formin 1)
- UBR3 (ubiquitin protein ligase E3 component n-recognin 3)
- MAP3K20 (mitogen-activated protein kinase kinase kinase 20)
- HMGB1 (high mobility group box 1)
- NDUFA10 (NADH:ubiquinone oxidoreductase subunit A10)
- FOXP1 (forkhead box P1)
- IGF1R (insulin like growth factor 1 receptor)
- HSPB1 (heat shock protein family B (small) member 1)
- SYNRG (synergin gamma)
- ATXN1 (ataxin 1)
- BTG1 (BTG anti-proliferation factor 1)
- KAT6B (lysine acetyltransferase 6B)
- EPS8 (EGFR pathway substrate 8, signaling adaptor)
- UQCRB (ubiquinol-cytochrome c reductase binding protein)
- TOMM7 (translocase of outer mitochondrial membrane 7)
- EIF1 (eukaryotic translation initiation factor 1)
- MKI67 (marker of proliferation Ki-67)
- CAPNS1 (calpain small subunit 1)
- SEC31A (SEC31 homolog A, COPII component)
- AREG (amphiregulin)
- NT5C2 (5'-nucleotidase, cytosolic II)
- GOLGB1 (golgin B1)
- NR3C1 (nuclear receptor subfamily 3 group C member 1)
- IFRD1 (interferon related developmental regulator 1)
- MMP12 (matrix metallopeptidase 12)
- SAP130 (Sin3A associated protein 130)
- HM13 (histocompatibility minor 13)
- COPS2 (COP9 signalosome subunit 2)
- PALM2AKAP2 (PALM2 and AKAP2 fusion)
- SREK1IP1 (SREK1 interacting protein 1)
- GLIS3 (GLIS family zinc finger 3)
- RPS15 (ribosomal protein S15)
- ENOSF1 (enolase superfamily member 1)
- IER3 (immediate early response 3)
- LRRC23 (leucine rich repeat containing 23)
- SASH1 (SAM and SH3 domain containing 1)
- MAPRE1 (microtubule associated protein RP/EB family member 1)
- RUNX1 (RUNX family transcription factor 1)
- ELL2 (elongation factor for RNA polymerase II 2)
- RPL28 (ribosomal protein L28)
- PLIN2 (perilipin 2)
- ZNF432 (zinc finger protein 432)
- RPS6KA3 (ribosomal protein S6 kinase A3)
- TJP2 (tight junction protein 2)
- UBE2E2 (ubiquitin conjugating enzyme E2 E2)
- KIF20B (kinesin family member 20B)
- DAGLB (diacylglycerol lipase beta)
- ATN1 (atrophin 1)
- RPL8 (ribosomal protein L8)
- KLHL13 (kelch like family member 13)
- CCDC18 (coiled-coil domain containing 18)
- COL6A3 (collagen type VI alpha 3 chain)
- LASP1 (LIM and SH3 protein 1)
- RPL9 (ribosomal protein L9)
- JUN (Jun proto-oncogene, AP-1 transcription factor subunit)

Gene set: Bestatin (hydrochloride)_AN3 CA
Bestatin (hydrochloride) perturbation in AN3 CA cell line (Tahoe Therapeutics)
